# LJP006 HME1 24H-sirolimus-10

Organism: Homo sapiens
Source: Enrichr library LINCS L1000 Chem Pert
Set type: genes differentially expressed after treatment with a drug or compound
Resource: https://clue.io/

Up-regulated or higher (159):
RHOQ, SAT1, ZFAND5, IFRD1, STX18, MXI1, CRELD2, HSPH1, CLDN3, PROM1, GPR183, RAB9A, GLRX, DHRS7, DNAJB9, RRAGC, DEFB1, HSPA13, UBXN4, WBP2, CALML4, HBP1, RALA, UBB, P4HA2,
BPGM, UBE2H, FECH, JMJD6, PSEN1, PMAIP1, PCBD1, RNF13, CSNK2A2, GULP1, ME1, VNN1, CLU, MIR22HG, NPC1, PSAP, ZNF277, DST, SEC22B, AKAP9, GOLGB1, HSPA6, CXCL8, KCTD5, FNBP1,
KLHL24, UCHL1, IL10RA, GCC2, NEAT1, IDS, MTCH1, FTH1, IGHD, CYB5R1, ARMCX3, HERPUD1, PPP1R15A, KLF4, HOXB6, RAD9A, FXR1, TAX1BP1, ABCG1, SNHG32, YPEL5, BLVRB, LGALS8, NCF2, CXCL2,
OFD1, DDIT3, GATAD1, MLLT11, SOD2, PIR, ATF3, MAN2B1, IL15, CDKN1A, GORASP2, SARAF, SQSTM1, HSPB8, DNAJB2, SIK3, GPR137B, ABHD4, BRD4, GABARAPL1, MAP1LC3B, LIMS1, RIOK3, FAXDC2, TNFSF10,
ATF4, SLC7A11, CLDN10, TXNRD1, ASNS, SC5D, NEU1, AMFR, DUSP3, TSPAN8, TNFAIP2, ACBD3, NFE2L1, JUN, KLHL21, MSX1, LTF, COQ10B, ZNF394, TUBB2B, PEX11A, IGF2R, RNMT, EIF2AK3, SH3BGR,
SERINC1, SEC62, ALDH2, GADD45A, IGKV1-5, CCPG1, GFPT1, ZNF91, HSP90B1, MAP1B, MAFF, CD55, HSPA1A, LARP6, ANKRD12, CHMP1B, SOAT1, RRAGD, FOXG1, WIPI1, LGMN, DNAJB1, RGS10, SEC24A, HMOX1,
UCP2, PAPSS2, TUFT1, CYLD, USP3, CTH, NEFL, TUBB2A, NUPR1

Down-regulated or lower (199):
A2M, ADIRF, ALDH1A3, ALDH7A1, AREG, ARHGAP29, ARHGDIB, ASPM, AURKA, AURKB, AZGP1, B3GNT1, BIRC5, BUB1, C1QBP, CA12, CAV1, CAV2, CCNA2, CCNB2, CCND1, CCNE2, CCNF, CD320, CD59,
CDC20, CDC25B, CDCA3, CDH3, CDK1, CDKN3, CENPA, CENPF, CEP15, CEP55, CFI, CHRDL1, COL1A2, COL6A3, CRIP2, CRYBG1, CSE1L, CSTA, CYTL1, DCK, DCN, DDB2, DDIT4, DLC1, DLGAP5,
DUSP6, DUT, EBP, EFEMP1, ELK3, EMP2, ENG, ENPP2, EPHA2, ERAP2, EREG, ESPL1, ETV1, FABP4, FABP5, FAM216A, FAP, FBXO5, FEN1, FGFR3, FLRT3, FOXM1, FST, FXYD3, GINS1,
H4C3, HJURP, HMGA2, HMGB1, HMMR, HSPG2, ICMT, ID1, IFI16, IFIT1, IFITM1, IFITM2, IFITM3, IFRD2, IGFBP7, IGL, IL1B, IL1RAP, JADE2, KANK1, KCNJ15, KIF20A, KIF23, KRT15, LAMA3,
LAMB1, LAMC1, LIG1, LMNB1, LMNB2, LOXL2, LPL, LUM, LY6E, MAD2L1, MARCKSL1, MCM3, MCM4, MCM6, MET, MKI67, MRPL15, MRPS12, MTHFD1, MYBL1, MYO1B, NCAPG, NEK2, NETO2, NFIB,
NME1, NNMT, NR2F1, NREP, NRP1, NT5E, NUSAP1, OAS3, PAFAH1B3, PAICS, PBK, PCLAF, PCNA, PHLDA1, PLAT, PLK1, POLE2, POLR2L, POSTN, PRKCH, PRKDC, PRSS23, PSMB8, PSMB9, PSRC1,
PTTG1, PXDN, PXMP2, PYCARD, RAC2, RACGAP1, RAD51C, RANBP1, RIN2, RNASEH2A, RRM2, S100A10, S100A8, SEPHS1, SERPINE1, SERPINE2, SFRP1, SLC16A3, SMAGP, SNAI2, SOX4, SPARC, SPC25, SPRY2, SRM,
STMN1, STOM, SULF1, TACC3, TF, TGFBR2, THBS1, TIMELESS, TIMP3, TM4SF1, TMPO, TMX1, TNC, TNS3, TOP2A, TPX2, TRIP13, TSPAN4, TYMS, UBE2C, VCAN, WWTR1, YKT6, ZWINT
